# TEX45

Organism: Homo sapiens
Source: Harmonizome dataset CM4AI KOLF21J CRISPRi Gene Perturbation Atlas
Set type: gene perturbation
Association: gene-gene perturbation associations by differential expression of gene A following perturbation of gene B
Measurement: gene expression by RNA-seq

NULL (Cell Maps for AI, NULL)

Increased expression (226):
CAMP, GPR22, MYOM2, ZNF232, SP7, BIRC3, NRROS, TDRD9, MOGAT2, PSCA, TNFSF10, DIRAS2, GDNF, NXPH4, TRIM15, DNASE1L3, MUC6, RAX, AFM, C8orf48, DCDC2, OLIG3, NUDT18, S100A1, WNK4,
IRX4, FOXG1, LANCL3, NKPD1, KCNK15, IFITM10, SSX1, AMDHD1, PITX2, CCDC83, SGCG, LRRC66, TREML4, MMP20, ATOH7, TAS2R13, TRPC5OS, ETV2, HIC1, SLC22A9, TGM2, NANOS2, LOC114841035, RAG1, RSPH4A,
TREX2, SRPK3, FCMR, GATA3, GATA2, NDP, ACE2, STYXL2, FYB1, MYOCOS, PRR20G, ADAMTSL4-AS2, SMIM43, GLYATL1B, ACP4, CFAP276, WDR97, RTL5, JAML, TARM1, PTH, PTPRC, P2RY2, XPNPEP2, OR5P3,
HRH1, CD6, C1orf53, USP26, SCN2B, PCDHB11, C5orf52, TRIM60, SPDYC, GLP2R, SLC9A3, PLEKHA4, CYP3A4, TMEM235, ULBP1, MEOX1, MAG, ALOX15, FATE1, MCCD1, P2RY10, CCDC184, IL19, CATIP, FBXO40,
ZNF843, SPATA9, HK3, ADCY4, ENTPD3, RESP18, ETNPPL, CTAGE4, ANKRD65, HSPA1L, KLF2, KLHL41, EMX2, POU2AF1, EPHA10, ITGA10, IL9R, NAT2, KLHDC1, SERPINB8, SLC17A6, GJC2, GOLGA8N, PDK4, MZB1,
PHACTR3, HMGB4, TPSAB1, ITGB3, SLC4A1, ZC3H12D, GDPD4, DMRT1, SDS, UBXN10, MOG, PFN4, TMEM200B, RAD51AP2, ALPK1, MRLN, AMER3, LRRC43, ACSM1, AKR1B10, KIF4B, CIDEA, PMP2, TOPAZ1, ALAS2,
ADGRF1, MT1M, CNTF, GALNT15, CLDN34, ASAH2, APOL6, RERGL, ZNF541, ALLC, GP2, OXGR1, FBXO39, CIAO2B, GDF3, FGF16, ZCCHC2, TMEM272, TARBP1, GYPC, NPM1, GRAPL, S1PR1, ST3GAL4, CBX4,
CCT3, OR4D1, FOXO1, XPR1, PPP2R3A, GAB3, AHNAK, SASS6, RPUSD3, SUCO, GLT8D2, SPDYE1, ODAD2, RIPK1, GNRH1, CCDC170, UBE2L5, CPN1, KLHL1, TENT5C, GOLGA6L10, CSGALNACT1, LINC02798, CA7, FCRL5,
NIPSNAP3B, IDO2, GP1BA, MRPL27, C19orf25, SCAI, STAT5A, EIF4A3, LBHD1, POLD2, INKA2, CDCA4, UNC93B1, PLXDC2, SLC35E3, PEX16, CACNA2D1, ANKS1A, GAMT, G6PC3, RPS21, DHPS, RDH16, PTPN23, TSPAN15,
NELFE

Decreased expression (116):
PRIMA1, PTX3, ETS1, C2orf72, KISS1R, TNFRSF19, PSORS1C2, SIX3, CELA2B, KPNA7, DES, ELMO3, F2, TP53TG5, RNF32, KCNIP3, B3GALT2, KDM6B, ZC2HC1B, C16orf54, LILRB3, TMEM100, GP1BB, ZNF99, PCDHGC3,
KLB, DUSP8, XK, ERVV-2, EIF2S3B, OVOL3, CAMK2A, PRG4, FAM178B, CSF1, PDE1B, CAMK2B, KLHL12, CSNK1G2, ATP6V0B, TNNT2, NPEPPS, NDST3, NRDE2, GCFC2, AKAP5, PITRM1, NREP, CFAP161, CCDC60,
ODAD3, RAB33A, SLIT1, ATAD3A, PCSK1, ACAT2, DNMT1, MYOZ1, AKAP1, UTP4, MTMR10, RECQL4, WAPL, BANF1, SLC1A1, ZNF480, VAMP8, DDIAS, LDLR, HARBI1, STAU2, SPSB2, DNAJC24, GLIS1, LSMEM1,
ZCCHC24, EML3, NCBP1, TEAD2, TAS2R31, NIPA2, LY6G5B, MARK4, PLEKHA3, SCARB1, HECW2, NT5M, MTMR1, BTD, MNAT1, PELP1, TMC4, ATMIN, OPRD1, TMEM230, SLC39A14, TCF3, VRK3, RASL11A, TRIM62,
PROX1, POLR1H, C3orf49, DNAH12, SLC45A1, NLRC5, CYP2C18, ZNF22, PFDN2, ZNF551, YKT6, TMEM130, KCTD16, MYO1F, GPR158, LCP1
